AA-42-XZ05_0.01uM
Homo sapiens, Harmonizome dataset NIBR DRUG-seq U2OS MoA Box Gene Expression Profiles

Dose=0.01uM, 7-cyclopentyl-2-{5-[4-(2-hydroxy-ethyl)-piperazin-1-yl]-pyridin-2-ylamino}-7H-pyrrolo[2,3-d]pyrimidine-6-carboxylic acid dimethylamide, CDK4 Inhibitors targeting CDK4 (Novartis, 44818584)

Link: https://pubchem.ncbi.nlm.nih.gov/compound/44818584
Set type: drug perturbation
Association: gene-drug perturbation associations by differential expression of gene following drug perturbation
Measurement: gene expression by RNA-seq

Increased expression (3):
- NCAPD2 (non-SMC condensin I complex subunit D2)
- APRT (adenine phosphoribosyltransferase)
- SERP1 (stress associated endoplasmic reticulum protein 1)
